CPC013 MCF7 6H-c8273-10.0
Homo sapiens, Enrichr library LINCS L1000 Chem Pert

Set type: genes differentially expressed after treatment with a drug or compound
Resource: https://clue.io/

Up-regulated or higher (81):
AAK1 ACO2 ACTG1 ACTL8 AGK AK2 AKR7A3 AP2S1 AP3S2 APBB1 ARFGEF2 ASPH ASRGL1 ATG4A BBS4 BCLAF1 BLK BUB1 C11orf71 C2 C2orf72 CACNG4 CACNG5 CACTIN CALM1
CAPN10 CARMIL1 CCDC59 CDC25B CDCA4 CDH10 CHD8 CHRNA4 CHRNG CITED2 CNPY4 COX7B CRHR1 CRTC3 CTRL CYLD CYP2A7 DHRS7 DHRS9 DNAJC22 DNTTIP2 EEF1D EIF4B EIF4E EIF5B
ERAP1 FGF5 FOXC2 FOXF1 FZD1 GAA GAPDH GNL3L H2BC21 HRC IFNA2 ITGB2 ITPR1 JAG2 JPT2 LAMP5 LAP3 MCUR1 NCK2 NPR1 PRCP PSMB10 RELB REX1BD STX1A
SYK TCERG1 TIPARP TLCD3A TSC22D3 TSKU

Down-regulated or lower (39):
SATB1, DAPK2, CHAF1B, ANKRD12, GPD2, TMEM267, ETF1, ASB4, CLU, ZNF329, HUS1, GDPD5, HBB, AKT3, NUP160, NOLC1, CHEK1, APOA1, RETREG2, AFF1, GABRQ, RFC5, CALY, FLVCR2, MCTP1,
ADAM5, PTPRJ, CDC16, ACAT1, ARHGAP33, GSK3A, DAPK3, PKLR, DLEC1, ANK2, DUSP4, RAB3GAP1, MTCL1, IGHM
